Organism: Homo sapiens
Source: Harmonizome dataset Carcinogenome Chemical Perturbation Carcinogenicity Signatures
Set type: small molecule perturbation
Association: gene-small molecule perturbation associations by differential expression of gene following small molecule perturbation
Measurement: gene expression by L1000 assay

Increased expression (1):
- DNMT3A (DNA methyltransferase 3 alpha)

Decreased expression (1):
- TM9SF3 (transmembrane 9 superfamily member 3)

Set: CRCGN015_HEPG2_48H:G08
2-chloroacetophenone 33.99 um perturbation at 48 h in HEPG2 (Carcinogenome)
